Organism: Homo sapiens
Source: Enrichr library LINCS L1000 Chem Pert
Set type: genes differentially expressed after treatment with a drug or compound
Resource: https://clue.io/

Up-regulated or higher (21):
ATXN7L1 PLS1 ADGRB3 ADA IL16 GLO1 ELK4 ATN1 LAMB4 TMT1A HEMK1 OPRM1 FKBP1A EPB41L1 DUSP7 GNL3L CRELD2 RREB1 RASGRF1 SLC26A1 CRB1

Down-regulated or lower (9):
ACAA2, OXA1L, ARHGEF18, XK, DVL1, TANC2, ACOX1, BEX4, ADAM17

Gene set: CPC012 VCAP 24H-BRD-K90430314-10.0
